Set: POLR2F
Species: Homo sapiens
Database: Harmonizome dataset CM4AI KOLF21J CRISPRi Gene Perturbation Atlas
Description: polymerase (RNA) II (DNA directed) polypeptide F. This gene encodes the sixth largest subunit of RNA polymerase II, the polymerase responsible for synthesizing messenger RNA in eukaryotes. In yeast, this polymerase subunit, in combination with at least two other subunits, forms a structure that stabilizes the transcribing polymerase on the DNA template. Alternative splicing results in multiple transcript variants. [provided by RefSeq, Jul 2014] (NCBI Entrez Gene Database, 5435)
Set type: gene perturbation
Association: gene-gene perturbation associations by differential expression of gene A following perturbation of gene B
Measurement: gene expression by RNA-seq

Increased expression (224):
AHNAK, PKD1L3, C8orf48, SKOR2, TMEM100, PTH2, PAX3, PAX7, EPHX4, MSC, ZNF467, SLC16A11, RSPH6A, ZCWPW2, MAMSTR, LAPTM5, IL4I1, KIRREL2, NR1H4, PROKR2, SERPINA10, IGFL4, GYPB, CC2D2B, SHD,
LRRC66, TBATA, GYS2, RNF39, LVRN, CFAP54, PNLDC1, UPP2, RLN1, KCNE5, SMIM5, GPR26, TGFB3, ARSD, SLC39A4, GFI1, LY6H, BHLHE40, GLRA3, FOXO3B, KRTAP5-2, C17orf114, MGAM, ACER1, IQUB,
IGSF23, OR1C1, XKRX, SPATC1, MROH5, GPR82, SAPCD1, ELFN1, SLC7A14, H2BC8, SERTM2, ODAPH, CATSPERZ, CRACDL, CRYZL2P-SEC16B, TRMO, ANGPTL8, STYXL2, OR10AG1, ARMC12, ZBTB16, IRF9, PCDHB11, TLE6, PCDHA2,
ATP13A5, ELAVL3, NCAN, CPNE6, TEX101, LCAT, GAPDHS, BLNK, ZFP3, CCDC121, PLEKHD1, C1QTNF3, RUNX3, SCIMP, CDK3, HCN2, TAS2R30, ISL2, ACSBG2, SIGLEC15, DAPL1, SLC38A8, OPRK1, CFAP61, RSAD2,
HSD11B1, CD28, LYPD5, PCDHGB4, BMX, STAB1, ACE, MPZL2, TCF21, AMN, LRRIQ3, KISS1, SSC5D, C2CD4D, DRD5, CAGE1, CCDC27, GABRR3, CLEC4G, MSR1, MAP6, ABCB1, ITGB3, MXRA5, FBP2,
PRM1, PLCL1, IFIH1, ABLIM3, AGBL1, RGPD5, ART1, SLC17A7, SHBG, MMP12, MMP19, BANF2, GOLGA8T, ASMT, CD101, CCDC177, APOA1, RASGRF1, GALNTL6, CFD, DNAH2, TMEM255A, LRRN4, PADI1, RIN1,
PDGFRA, HLA-G, SERPINB2, CARNS1, ADCY4, NOS2, CCNA1, TRPM2, LAMP3, CASQ1, ASAH2, TICAM1, ELOVL1, DHDH, GUCY1B1, PRMT3, TMEM253, FERMT2, PRAF2, POLR2M, CCDC144A, SLC35F6, SLC22A2, GLYCTK, TTPA,
PLA2G15, LXN, PPP4C, MRPL45, ZFP91, MFSD1, ACTL6B, SNX19, RNPEPL1, ZBED8, DSN1, MED10, AGFG1, NKRF, NUDT7, NME4, MRPL36, CIBAR1, NLGN3, USP13, MID1, CHMP2A, FAM167B, THAP5, SPIRE2,
CACNA1F, SRA1, SLC16A2, HIKESHI, SEMA6A, MFAP2, MATR3, MICA, PRR14L, SLC35E1, RAB43, MMAB, DKC1, IK, SATB1, NIPSNAP1, BZW1, ZNF709, CAMKK2, THUMPD2, KCNH7, GTF2IRD2B, SLC27A5, SNCA

Decreased expression (135):
XKR5 CALB2 F3 PSMC3IP MMP26 ZNF548 PLA2G4A H3C6 BANK1 CACNA1G TMEM74B DACT3 S100A2 SRRM5 KCNG2 ATP12A ZNF582 TULP2 C4orf33 FOXJ1 MCOLN3 C1R MPZ FAM181B ANG
ELMOD1 LYNX1 PCDHB4 ADAMTS15 MST1R PYGM SATL1 A2M NUTM1 LHX8 MUC4 AVIL AMOT SCUBE2 INPP1 RASD2 H2AC21 SERPINB4 WNT4 CEND1 KLK8 CDH18 P2RY11 SLC47A1 LIME1
ERVH48-1 STAC2 CDKL2 UBOX5 ANGPTL1 DAAM2 MEN1 ACER2 ID1 CBFA2T2 KCNIP1 PHOSPHO2 TBC1D10B BMP7 THYN1 SARS2 GLRA2 MRM1 FAM229B CLTB TRMT61B NUP62 GTF3C2 ZNF212 ATPSCKMT
RAB26 PIGQ U2AF1 GNG11 RIN2 RASIP1 TRIM3 PLCD3 UNC93B1 STEEP1 CENPO SLC22A5 MAPRE3 MAN2A2 MON1A TAS2R20 LEMD1 GCNA CHAC2 PTRH1 SMIM10L2B CNMD LYRM1 CAV2 SH2D3C
AGMAT KLHL26 ALS2CL ZNF486 C2orf76 SHLD2 RNF13 SDK1 RAB33B ZNF630 MCF2 PCBD2 CDK11B NEIL2 CCT8 CMC2 SRSF10 COL26A1 FASTKD1 PSMC3 POLR2E GAMT CPNE7 LANCL2 SPCS3
PI4KA ANKRD27 SYT7 TMEM131L PPP2R3A TAF12 SH3BP1 NUP214 LAMTOR1 ATXN10
